Set: CRCGN015_MCF10A_48H:I13
Species: Homo sapiens
Database: Harmonizome dataset Carcinogenome Chemical Perturbation Carcinogenicity Signatures
Description: toluene diisocyanate 101.79 um perturbation at 48 h in MCF10A (Carcinogenome)
Set type: small molecule perturbation
Association: gene-small molecule perturbation associations by differential expression of gene following small molecule perturbation
Measurement: gene expression by L1000 assay

Increased expression (9):
SMIM40 PSMD2 WIF1 MEF2C EIF2B5 POLD4 INSIG1 FHL2 GABARAP

Decreased expression (12):
MELK, SNX7, IARS2, EIF5, HEATR1, MKNK1, CHIC2, SPDL1, KRT14, OIP5, PLK1, UBE2C
